MGS789 Murine age14wk myocardium A2AR KO LPS treat v WT GSE44363
Mus musculus, Enrichr library SysMyo Muscle Gene Sets

Study: GSE44363
Set type: genes differentially expressed in disease samples or models against controls
Resource: http://sys-myo.rhcloud.com/

Up-regulated or higher (188):
Irgm1, Erap1, Trim21, Gbp2, Psmb10, Parp9, Gbp7, Cd14, Wars1, Tbc1d15, Hdc, Plin2, Chil3, Mbd1, Irf1, Ets2, Ifih1, Irf7, Iigp1, Oasl2, Snx10, Sema7a, Dtx3l, C1ra, Ifit1,
S100a9, Flot2, Parp12, Pfkfb3, C1s1, Pvr, Rnf213, Mt1, Zbp1, Irgm2, Cxcl1, Tlr2, Ctla2b, Cyb561, Ccl5, Ifitm3, Eif2ak2, Clec4d, Ifi202b, Pik3r5, Ifitm2, Irak3, Mpeg1, Parp10, Pnpla2,
Tapbpl, Spidr, Lrg1, Tnip1, Slfn4, Rnf19b, H2-K1, Jak2, Fcgr4, Cxcl9, H2-D1, Ddx60, Casp4, Ucp2, Mt2, Cebpd, Syt12, Herc6, Oasl1, Plac8, Tap1, Slfn8, Tgm2, Psat1, Anxa7,
Junb, Tacc2, Ucp3, Parp14, Cp, Lcn2, Birc3, Tap2, Acsl5, Bst2, Tapbp, Flot1, Ngp, Arrdc4, Cdc42ep4, Slfn1, Ifi35, Fxyd5, Jade2, Mmp8, Asb4, Reg3b, Nfkbia, Ampd3, Stat3,
Gbp3, Lox, Zfas1, Ifit2, Timp1, Comt, Lman1l, H1f2, Lgalsl, Relb, Ly6a, Casp12, Rtp4, Tnfrsf1a, Marchf5, B4galt1, Osmr, Usp18, Saa3, Lgals8, Ppp1r3d, Nlrc5, Psmb8, Mx2, AI607873,
Nfkbiz, Socs3, Cxcl2, Fas, Slc41a2, Nub1, Icam1, Serpina3n, Cd274, Dram1, Tent5b, Plin4, Ubd, Phf11d, Upp1, Trim30a, Lgals3bp, Sdc4, Nek7, E230013L22Rik, Acod1, Ctps1, S100a8, Itgam, Serpina3m,
Ifi44, Psmb9, Mcemp1, Stat2, Il18bp, B2m, Tlr3, Tspo, Birc2, Trim12c, Xdh, 1200007C13Rik, Fmnl2, Slc44a2, Ifi204, Idnk, Cblb, Wfdc21, Cyp1b1, Xaf1, Tnfaip3, H2-Q6, Pim3, Tiparp, Pnp,
Slc39a14, Gpr146, Clic4, Nmi, Stat1, Map3k8, Mvp, Uba7, Capg, Slc10a6, Cxcl10, Serpina3g, Ptx3
